Organism: Homo sapiens
Source: KnockTF
Method: differential expression after knockdown or knockout of a transcription factor or cofactor; direction is not given

Most changed genes, in the source's order (500):
CHI3L1, PGLYRP2, CYP17A1, GAST, PRG4, HMGCS2, MYO15A, PMEPA1, ACAP1, SATB1, GBA3, CHRDL2, PLG, GRIP1, HEPHL1, WIPF1, UPP2, ACSM2A, FUT2, SLC26A9, ZNF804A, SLC17A1, ANGPTL3, PRF1, VANGL2,
SMPDL3B, EFNB3, HRG, SLC28A1, TIE1, PKHD1L1, BEND6, SPP1, RFTN1, ADAMTS14, BCL11A, ALPL, UCA1, DPYSL3, IL18R1, AKT3, SLC34A1, LCTL, MATN2, SLCO5A1, UGT2B15, NEBL, COL10A1, FUT1, PGBD3,
CCDC74A, NR1I3, PLA2G2A, GLI1, MICAL2, GRHL3, BAAT, ARHGAP23, HEATR4, SMPD3, CDH17, TINAG, ADAMTS16, PIK3R2, RBP2, PARVB, NCKAP5, GPR173, CKM, CLDN14, CD82, GAD1, KCNJ10, ITIH1, BCHE,
HLA-DOA, SEPTIN4, SIDT1, SLC26A3, COL21A1, P2RX5, DNAH3, KLKB1, GGT5, HTRA1, MAP1A, TMEM150B, CFAP263, ACSM2B, APOA4, CAMK2B, MRAP2, WNT10B, PRSS8, CYP39A1, KIRREL1, CHAD, TMPRSS9, MAPK11, GAS7,
EML5, HTR1D, ROBO2, NHS, LOC388242, HAL, DLX3, ZFHX4, PLCB2, UGT1A3, SLCO2A1, CATSPER1, HLA-DPA1, CPLX2, ECM2, SFRP5, RBMS3, LGI3, SNAI2, UNC93A, SYT13, SERPINA9, APOLD1, SLC16A2, TLX2,
KCNH3, FBN2, CNTD1, PCDHGC5, AIF1, B3GNT7, NGFR, FXYD3, PLCB4, MUC5B, TSHZ3, STRA6, FSIP1, TNF, CCND2, RASSF2, MDFI, KLK6, RHOH, IL21R, KCNQ5, CPZ, ADORA1, ASPDH, VGF,
UGT2B4, EEF1A2, FGL2, KLHDC7B, MN1, CYP2B6, MUC12, MEP1A, ZNF114, TNFRSF25, HK1, RGR, ITGAM, UGT2B11, JAM3, CYP8B1, MGAT5B, ATP2C2, RAPGEF3, POLN, HSPB7, PHOSPHO1, LYPD6, JAKMIP3, FAM47E,
OTC, RND3, PLP1, ACTA1, SLC22A7, BMP2, ADRA1D, FBXO39, TBC1D26, CIDEC, IL27, DLX2, LAPTM5, TBX10, IL11, RIMS4, PLCD4, PRKCG, EXTL1, KCNJ3, PSG3, SLCO4C1, SBK1, DKK4, MIR1307,
APOC3, TRIM9, C8orf48, MZT1, NOL4, FGF9, PKIA, XPNPEP2, XKR9, ECSCR, FABP1, ITGAL, EPHB1, APLP1, TNFSF10, RHOV, SPOCK1, PCDH19, ZC3H11D, GPRC5B, HPSE, CYRIA, CYP19A1, ENTPD8, SLC17A2,
IL17B, KRT7, TPPP3, ZNF648, KRTAP5-9, MMP2, SHISA4, GCNT1, GABBR1, SYT11, EFR3B, ADAMTS7, BHMT, SHROOM4, DUSP5, PATL2, LRRC17, AMHR2, CYP4F2, NHERF4, PCOLCE, PKD2L1, JAKMIP2, UGT1A1, SPATA21,
ANTXR1, SCIN, LRP2, MDFIC, CPM, SLIT2, RSPH10B, ACTG2, NEURL3, HDX, RHEBL1, MMRN2, AHNAK2, LOC344967, MEG3, ZNF595, SYTL4, NKD2, BIN1, TRIM54, ARG1, SYNGR1, TNS4, CTSE, FBXW10,
CD163, AK7, GC, CDH1, ADAM8, SLC6A13, HOXA7, FOXP3, DIO1, CBFA2T3, CYP26B1, CRABP2, FBXO27, ACSM5, DLX1, C6, PALLD, GALNT6, PNCK, BGN, PNMA8A, BCAS1, HGFAC, ATP1A3, DNAH6,
CHRNA2, MGAT3, ATP8A2, TMEM132B, GRIP2, DAAM2, FRZB, ZDHHC22, RTL5, ASB4, F12, CDC42EP3, SHBG, SERPINC1, AGPAT4, CDHR1, MYH7B, AADAC, CYP24A1, P2RX1, SOCS3, GATM, PBLD, ARAP3, NRGN,
MPZ, BUB1B, VPS37D, DLL3, FOXN4, RBM11, GALNT7, SNPH, ATP6V0A4, SLC4A3, SYTL2, GPR137B, SULT1E1, SLC22A25, EYS, BAHCC1, CNTF, UROC1, MMP23B, TEX15, BACE2, LCK, TNFAIP2, SLC2A3, WNT8B,
ULK2, NEFH, CLEC4M, ASPHD2, SHROOM3, EPHB3, ARSI, PRKX, UHRF1, SLC16A13, TSPAN5, CSMD3, MAFB, ROBO4, GNRH2, PCNX2, CD52, MCTP1, ADD2, LBH, CYP2S1, CHRND, C1orf210, TLE6, SMPDL3A,
SLC16A6, CXCR4, EPB41L4A, COL4A2, PIF1, PDCD1, CACNB3, CTSO, ICA1, BUB1, TCP10L2, KCNF1, UBE2C, SLC25A48, DKK3, ARHGAP15, HES2, PDLIM4, ACSS2, HOXD1, TGFB2, LOC200772, CLDN16, CHRNA5, ALDH8A1,
AKR1D1, MCOLN3, MEFV, TSPAN11, COL12A1, GPR55, BLK, PELI2, COL6A2, MUC4, CER1, ENKUR, TGM4, MFAP4, PTGER4, ANO5, NSUN7, ARHGEF37, CALHM1, ZACN, SAMD11, GPR162, SPARC, TFR2, AGTR1,
CDR2L, AMOTL1, NKAIN1, AURKC, CYP4F12, PCSK9, TNFRSF9, IZUMO4, SLC26A8, ACTL8, FAM167B, ALDOB, IGFBP5, NCAM2, LSP1, ERCC6L, CHST6, TBX15, A1BG, SDCBP2, CIDEB, ADCY10, C6orf141, VXN, CENPF,
CALHM2, ZFYVE28, GDF11, MCM10, CCL22, MECOM, TNIK, KIF7, AP1M2, BIRC7, ME3, WFIKKN2, GREM2, TMEM212, MEIS3, IGFN1, PEAR1, MCHR1, TAGLN, ARNT2, MOV10L1, SMARCD3, FGF1, RETREG1, KRT20,
SP140, TUB, SLC38A3, CDCA8, SLC25A47, INA, SYNPO, ELOVL4, PRICKLE2, SBK2, CENPA, TP53INP2, SESN3, CYP3A5, NCS1, LTB, C8G, FAT4, ADAMTS1, OPRL1, RNASE13, SOAT2, SCHIP1, TRPV3, ATG9B

Perturbed factor: HNRNPLL (DataSet_02_125)
